# BRD-K19687926_lapatinib_HME1_24_h_1.11_um

Organism: Homo sapiens
Source: Harmonizome dataset LINCS L1000 CMAP Signatures of Differentially Expressed Genes for Small Molecules
Set type: small molecule perturbation
Association: gene-small molecule associations by differential expression of gene following small molecule perturbation
Measurement: gene expression by L1000 assay

Increased expression (99):
1060P11.3, ABHD4, ACTA2, ACTG2, ADCY9, AMIGO2, ASS1, ATP1B1, BCL11A, C1R, C1S, CA1, CADM1, CALD1, CD24, CDKN1C, CFB, CFD, CLDN3, CLU, CNN1, COL11A1, COL1A1, COL1A2, COL3A1,
COL8A2, CREG1, CTSD, CXCL12, CXCL14, CYP1B1, CYP51A1, DCN, DEGS1, DEPTOR, DHCR24, DKK3, DPYSL3, EFEMP1, EPB41L4B, FABP1, FADS1, FBLN1, FBLN5, FHL1, FILIP1L, FTH1, FZD7, GAA, GATA6,
GLS, GM2A, GOLGA8B, GPNMB, GRN, GSE1, HEPH, HMGCS1, HSD17B6, HSPB1, IGFBP2, ITGA8, LMOD1, LUM, MATN2, MFAP5, MSMO1, MXI1, MYL9, MYLK, NUAK1, NUPR1, PALLD, PAWR, PDCD4,
PTGDS, PTGER4, QPCT, QPRT, RAB11FIP1, S100A10, S100A8, SC5D, SEMA3C, SFRP4, SH3BGRL, SLC1A1, SPTSSA, SQLE, ST6GALNAC2, SULF1, TAGLN, TCFL5, TPM1, TUBA1A, UCP2, WNT5A, WT1, ZNF91

Decreased expression (38):
- BCL2A1 (BCL2 related protein A1)
- PITX1 (paired like homeodomain 1)
- KIF20A (kinesin family member 20A)
- TFF1 (trefoil factor 1)
- PHLDA1 (pleckstrin homology like domain family A member 1)
- DUSP6 (dual specificity phosphatase 6)
- MAP4K4 (mitogen-activated protein kinase kinase kinase kinase 4)
- AURKA (aurora kinase A)
- MYO10 (myosin X)
- DKK1 (dickkopf Wnt signaling pathway inhibitor 1)
- ETV1 (ETS variant transcription factor 1)
- S100P (S100 calcium binding protein P)
- DUSP4 (dual specificity phosphatase 4)
- HES1 (hes family bHLH transcription factor 1)
- HCAR3 (hydroxycarboxylic acid receptor 3)
- HMGA1 (high mobility group AT-hook 1)
- ANXA10 (annexin A10)
- EIF4EBP1 (eukaryotic translation initiation factor 4E binding protein 1)
- ATG3 (autophagy related 3)
- UBE2S (ubiquitin conjugating enzyme E2 S)
- NR2F6 (nuclear receptor subfamily 2 group F member 6)
- FKBP11 (FKBP prolyl isomerase 11)
- SMAGP (small cell adhesion glycoprotein)
- ARPC5L (actin related protein 2/3 complex subunit 5 like)
- AKAP7 (A-kinase anchoring protein 7)
- NT5E (5'-nucleotidase ecto)
- CCND1 (cyclin D1)
- MUC5AC (mucin 5AC, oligomeric mucus/gel-forming)
- MMP1 (matrix metallopeptidase 1)
- PNP (purine nucleoside phosphorylase)
- ARHGEF2 (Rho/Rac guanine nucleotide exchange factor 2)
- UAP1 (UDP-N-acetylglucosamine pyrophosphorylase 1)
- STEAP1 (STEAP family member 1)
- PSCA (prostate stem cell antigen)
- CLDN10 (claudin 10)
- MUC5B (mucin 5B, oligomeric mucus/gel-forming)
- FGG (fibrinogen gamma chain)
- STX1A (syntaxin 1A)
